Set: Cyclosporin A_SW 1271
Species: Homo sapiens
Database: Harmonizome dataset Tahoe Therapeutics Tahoe 100M Perturbation Atlas
Description: Cyclosporin A perturbation in SW 1271 cell line (Tahoe Therapeutics)
Set type: drug perturbation
Association: gene-drug perturbation associations by differential expression of gene following drug perturbation
Measurement: gene expression by RNA-seq

Increased expression (100):
- GAPDH (glyceraldehyde-3-phosphate dehydrogenase)
- EEF2 (eukaryotic translation elongation factor 2)
- PABPC1 (poly(A) binding protein cytoplasmic 1)
- MYH9 (myosin heavy chain 9)
- NUP58 (nucleoporin 58)
- PTMA (prothymosin alpha)
- CEP250 (centrosomal protein 250)
- TOP2A (DNA topoisomerase II alpha)
- WAC (WW domain containing adaptor with coiled-coil)
- HNRNPH1 (heterogeneous nuclear ribonucleoprotein H1)
- YBX3 (Y-box binding protein 3)
- RPL23 (ribosomal protein L23)
- ZNF292 (zinc finger protein 292)
- CENPF (centromere protein F)
- NAP1L1 (nucleosome assembly protein 1 like 1)
- TRIO (trio Rho guanine nucleotide exchange factor)
- SET (SET nuclear proto-oncogene)
- HNRNPA1 (heterogeneous nuclear ribonucleoprotein A1)
- MKI67 (marker of proliferation Ki-67)
- ANLN (anillin, actin binding protein)
- HNRNPA2B1 (heterogeneous nuclear ribonucleoprotein A2/B1)
- PKM (pyruvate kinase M1/2)
- CSNK1A1 (casein kinase 1 alpha 1)
- LOC112694756 (uncharaterized LOC112694756)
- SLC2A3 (solute carrier family 2 member 3)
- CKAP5 (cytoskeleton associated protein 5)
- TPX2 (TPX2 microtubule nucleation factor)
- BHLHE40 (basic helix-loop-helix family member e40)
- ANKRD11 (ankyrin repeat domain 11)
- YAP1 (Yes1 associated transcriptional regulator)
- NCAPD2 (non-SMC condensin I complex subunit D2)
- HJURP (Holliday junction recognition protein)
- NUMA1 (nuclear mitotic apparatus protein 1)
- ECT2 (epithelial cell transforming 2)
- FLNA (filamin A)
- ANKRD28 (ankyrin repeat domain 28)
- SNRNP200 (small nuclear ribonucleoprotein U5 subunit 200)
- DSCAM (DS cell adhesion molecule)
- MATR3 (matrin 3)
- CKAP2 (cytoskeleton associated protein 2)
- APLP2 (amyloid beta precursor like protein 2)
- ARIH1 (ariadne RBR E3 ubiquitin protein ligase 1)
- RBM39 (RNA binding motif protein 39)
- NAMPT (nicotinamide phosphoribosyltransferase)
- RSRC2 (arginine and serine rich coiled-coil 2)
- ITCH (itchy E3 ubiquitin protein ligase)
- YWHAE (tyrosine 3-monooxygenase/tryptophan 5-monooxygenase activation protein epsilon)
- CUL5 (cullin 5)
- HMGB2 (high mobility group box 2)
- NFAT5 (nuclear factor of activated T cells 5)
- RACK1 (receptor for activated C kinase 1)
- FUS (FUS DNA/RNA binding protein)
- GOLGA2 (golgin A2)
- ARRDC3 (arrestin domain containing 3)
- WNK1 (WNK lysine deficient protein kinase 1)
- HSPA9 (heat shock protein family A (Hsp70) member 9)
- SEPTIN2 (septin 2)
- EIF2S2 (eukaryotic translation initiation factor 2 subunit beta)
- COPA (coat protein complex I subunit alpha)
- SBNO1 (strawberry notch homolog 1)
- NONO (non-POU domain containing octamer binding)
- SETD5 (SET domain containing 5)
- ATXN2L (ataxin 2 like)
- MCTP1 (multiple C2 and transmembrane domain containing 1)
- HNRNPU (heterogeneous nuclear ribonucleoprotein U)
- TNIP1 (TNFAIP3 interacting protein 1)
- SF3B1 (splicing factor 3b subunit 1)
- ASXL1 (ASXL transcriptional regulator 1)
- P4HB (prolyl 4-hydroxylase subunit beta)
- DYRK1A (dual specificity tyrosine phosphorylation regulated kinase 1A)
- SPTBN1 (spectrin beta, non-erythrocytic 1)
- PRPF8 (pre-mRNA processing factor 8)
- MIS18BP1 (MIS18 binding protein 1)
- NR1D2 (nuclear receptor subfamily 1 group D member 2)
- RAD23B (RAD23 nucleotide excision repair protein B)
- MYLIP (myosin regulatory light chain interacting protein)
- AP2B1 (adaptor related protein complex 2 subunit beta 1)
- TOP2B (DNA topoisomerase II beta)
- AFF4 (ALF transcription elongation factor 4)
- KTN1 (kinectin 1)
- HUWE1 (HECT, UBA and WWE domain containing E3 ubiquitin protein ligase 1)
- PJA2 (praja ring finger ubiquitin ligase 2)
- PSMD14 (proteasome 26S subunit, non-ATPase 14)
- RAD21 (RAD21 cohesin complex component)
- SRRM2 (serine/arginine repetitive matrix 2)
- ILF3 (interleukin enhancer binding factor 3)
- SNX14 (sorting nexin 14)
- NUP153 (nucleoporin 153)
- XRN2 (5'-3' exoribonuclease 2)
- CALR (calreticulin)
- FXR1 (FMR1 autosomal homolog 1)
- FNIP1 (folliculin interacting protein 1)
- MSN (moesin)
- RPL3 (ribosomal protein L3)
- NAV2 (neuron navigator 2)
- TBK1 (TANK binding kinase 1)
- FEM1C (fem-1 homolog C)
- GSK3B (glycogen synthase kinase 3 beta)
- TMEM245 (transmembrane protein 245)
- BRD4 (bromodomain containing 4)

Decreased expression (100):
ZC3HAV1, HMGA2, TPT1, AHNAK, ZBTB20, PLOD2, IMMP2L, RIGI, ITGA2, DST, SVIL, TMSB10, VIM, CD55, HSPA5, EFNA5, PNRC1, SERPINE2, ATM, SEMA3A, RIN2, PRR16, NALCN, OSMR, SH3KBP1,
LDHA, GNAS, DPYD, CAVIN1, RAI14, RPLP1, TANC2, TBC1D8, PCED1B, PRSS23, NT5E, SCAPER, IGF2BP3, BICD1, SLC25A37, FMN1, SETX, GPC6, SRGAP1, ANGPTL4, MAP3K5, ARHGEF28, CD44, SEMA4B, AGAP1,
SLC38A2, PITPNC1, AKAP12, SIPA1L3, MTHFD1L, SERPINE1, HSP90B1, ZC3H12C, MBD5, SEMA3C, RNF213, IER3, ZBTB38, THSD4, COL5A1, EGFR, BPTF, FER, PRG2, CCND1, GCC2, FNDC3B, RAD51B, CCNH, N4BP2L2,
PHLDB2, GPC5, SPOCK1, RASAL2, PMEPA1, MAML3, ASAP1, NPAS2, TAOK3, MYCBP2, ZFHX3, SLC35F3, DCBLD2, OASL, DNAAF9, SATB2, STAU2, RBMS1, SUMF1, EXOC4, UBB, BCAS3, RPS6KC1, RAB31, THBS1
